Organism: Homo sapiens
Source: Enrichr library LINCS L1000 Chem Pert
Set type: genes differentially expressed after treatment with a drug or compound
Resource: https://clue.io/

Up-regulated or higher (128):
- ACKR3 (atypical chemokine receptor 3)
- AKR1B10 (aldo-keto reductase family 1 member B10)
- ARL6IP1 (ARL6 interacting reticulophagy regulator 1)
- AURKA (aurora kinase A)
- BAG3 (BAG cochaperone 3)
- BNIP3L (BCL2 interacting protein 3 like)
- CANX (calnexin)
- CCNB2 (cyclin B2)
- CCNG1 (cyclin G1)
- CCNG2 (cyclin G2)
- CD164 (CD164 molecule)
- CDK1 (cyclin dependent kinase 1)
- CDK19 (cyclin dependent kinase 19)
- CHI3L2 (chitinase 3 like 2)
- CITED2 (Cbp/p300 interacting transactivator with ED-rich tail 2)
- CKS2 (CDC28 protein kinase regulatory subunit 2)
- COBLL1 (cordon-bleu WH2 repeat protein like 1)
- COL21A1 (collagen type XXI alpha 1 chain)
- COL4A5 (collagen type IV alpha 5 chain)
- CRYAB (crystallin alpha B)
- CRYZ (crystallin zeta)
- CXCL13 (C-X-C motif chemokine ligand 13)
- CXCL5 (C-X-C motif chemokine ligand 5)
- DCN (decorin)
- DLGAP5 (DLG associated protein 5)
- DNAJA1 (DnaJ heat shock protein family (Hsp40) member A1)
- DNAJB1 (DnaJ heat shock protein family (Hsp40) member B1)
- EMP2 (epithelial membrane protein 2)
- EPHA3 (EPH receptor A3)
- FAM30A (family with sequence similarity 30 member A)
- FXR1 (FMR1 autosomal homolog 1)
- GAS1 (growth arrest specific 1)
- GLUL (glutamate-ammonia ligase)
- GNAL (G protein subunit alpha L)
- GOLPH3L (golgi phosphoprotein 3 like)
- GPX3 (glutathione peroxidase 3)
- GUCY1A1 (guanylate cyclase 1 soluble subunit alpha 1)
- H2BC8 (H2B clustered histone 8)
- HMGB2 (high mobility group box 2)
- HMGCR (3-hydroxy-3-methylglutaryl-CoA reductase)
- HOPX (HOP homeobox)
- HSP90AB1 (heat shock protein 90 alpha family class B member 1)
- HSP90B1 (heat shock protein 90 beta family member 1)
- HSPA1A (heat shock protein family A (Hsp70) member 1A)
- HSPA4L (heat shock protein family A (Hsp70) member 4 like)
- HSPA8 (heat shock protein family A (Hsp70) member 8)
- HSPD1 (heat shock protein family D (Hsp60) member 1)
- HSPH1 (heat shock protein family H (Hsp110) member 1)
- IGHM (immunoglobulin heavy constant mu)
- IGSF3 (immunoglobulin superfamily member 3)
- IQGAP2 (IQ motif containing GTPase activating protein 2)
- ITM2A (integral membrane protein 2A)
- JMJD6 (jumonji domain containing 6, arginine demethylase and lysine hydroxylase)
- KDELR1 (KDEL endoplasmic reticulum protein retention receptor 1)
- KDM3A (lysine demethylase 3A)
- KDM5B (lysine demethylase 5B)
- KRT13 (keratin 13)
- LITAF (lipopolysaccharide induced TNF factor)
- LUM (lumican)
- MAGEH1 (MAGE family member H1)
- MAOB (monoamine oxidase B)
- ME1 (malic enzyme 1)
- MRTFB (myocardin related transcription factor B)
- MSMO1 (methylsterol monooxygenase 1)
- MXI1 (MAX interactor 1, dimerization protein)
- NDRG1 (N-myc downstream regulated 1)
- NHERF1 (NHERF family PDZ scaffold protein 1)
- NME4 (NME/NM23 nucleoside diphosphate kinase 4)
- NUSAP1 (nucleolar and spindle associated protein 1)
- OSR2 (odd-skipped related transciption factor 2)
- P4HA1 (prolyl 4-hydroxylase subunit alpha 1)
- P4HA2 (prolyl 4-hydroxylase subunit alpha 2)
- PBK (PDZ binding kinase)
- PCBD1 (pterin-4 alpha-carbinolamine dehydratase 1)
- PEX11A (peroxisomal biogenesis factor 11 alpha)
- PI3 (peptidase inhibitor 3)
- PIK3R3 (phosphoinositide-3-kinase regulatory subunit 3)
- PJA2 (praja ring finger ubiquitin ligase 2)
- PLK1 (polo like kinase 1)
- PLOD2 (procollagen-lysine,2-oxoglutarate 5-dioxygenase 2)
- PTTG1 (PTTG1 regulator of sister chromatid separation, securin)
- QKI (QKI, KH domain containing RNA binding)
- QPRT (quinolinate phosphoribosyltransferase)
- RACGAP1 (Rac GTPase activating protein 1)
- RARRES1 (retinoic acid receptor responder 1)
- REEP1 (receptor accessory protein 1)
- RETREG1 (reticulophagy regulator 1)
- RGS2 (regulator of G protein signaling 2)
- RGS5 (regulator of G protein signaling 5)
- RPL31 (ribosomal protein L31)
- S100A8 (S100 calcium binding protein A8)
- S100A9 (S100 calcium binding protein A9)
- SCD (stearoyl-CoA desaturase)
- SDC2 (syndecan 2)
- SEC24A (SEC24 homolog A, COPII component)
- SELENOP (selenoprotein P)
- SKP1 (S-phase kinase associated protein 1)
- SLC1A1 (solute carrier family 1 member 1)
- SLC2A10 (solute carrier family 2 member 10)
- SLC2A3 (solute carrier family 2 member 3)
- SLC5A3 (solute carrier family 5 member 3)
- SMAD3 (SMAD family member 3)
- SOD2 (superoxide dismutase 2)
- SPR (sepiapterin reductase)
- STC1 (stanniocalcin 1)
- STK26 (serine/threonine kinase 26)
- STOM (stomatin)
- SULT1A1 (sulfotransferase family 1A member 1)
- SYCP2 (synaptonemal complex protein 2)
- TCEAL9 (transcription elongation factor A like 9)
- TENT5C (terminal nucleotidyltransferase 5C)
- TMEM45A (transmembrane protein 45A)
- TMEM97 (transmembrane protein 97)
- TOP2A (DNA topoisomerase II alpha)
- TRPS1 (transcriptional repressor GATA binding 1)
- TSPAN13 (tetraspanin 13)
- UBE2C (ubiquitin conjugating enzyme E2 C)
- UFM1 (ubiquitin fold modifier 1)
- UGCG (UDP-glucose ceramide glucosyltransferase)
- VNN1 (vanin 1)
- WFS1 (wolframin ER transmembrane glycoprotein)
- XIST (X inactive specific transcript)
- YIPF5 (Yip1 domain family member 5)
- YKT6 (YKT6 vesicular SNARE protein)
- YPEL5 (yippee like 5)
- ZEB1 (zinc finger E-box binding homeobox 1)
- ZNF148 (zinc finger protein 148)
- ZNF292 (zinc finger protein 292)

Down-regulated or lower (109):
- ALDH1A3 (aldehyde dehydrogenase 1 family member A3)
- ALOX5 (arachidonate 5-lipoxygenase)
- AMIGO2 (adhesion molecule with Ig like domain 2)
- AREG (amphiregulin)
- ARL4C (ARF like GTPase 4C)
- ASNS (asparagine synthetase (glutamine-hydrolyzing))
- AXL (AXL receptor tyrosine kinase)
- BAMBI (BMP and activin membrane bound inhibitor)
- BGN (biglycan)
- CCDC85B (coiled-coil domain containing 85B)
- CCN2 (cellular communication network factor 2)
- CCND1 (cyclin D1)
- CEMIP (cell migration inducing hyaluronidase 1)
- COMP (cartilage oligomeric matrix protein)
- CPT1A (carnitine palmitoyltransferase 1A)
- DACT1 (dishevelled binding antagonist of beta catenin 1)
- DDB2 (damage specific DNA binding protein 2)
- DDX3Y (DEAD-box helicase 3 Y-linked)
- DLC1 (DLC1 Rho GTPase activating protein)
- DLX2 (distal-less homeobox 2)
- DNM1L (dynamin 1L)
- DSP (desmoplakin)
- EGR3 (early growth response 3)
- EIF1AY (eukaryotic translation initiation factor 1A Y-linked)
- EIF5A (eukaryotic translation initiation factor 5A)
- EMP1 (epithelial membrane protein 1)
- EPHA2 (EPH receptor A2)
- EPS8 (EGFR pathway substrate 8, signaling adaptor)
- ETS2 (ETS proto-oncogene 2, transcription factor)
- ETV1 (ETS variant transcription factor 1)
- F2RL1 (F2R like trypsin receptor 1)
- FABP5 (fatty acid binding protein 5)
- FHL2 (four and a half LIM domains 2)
- FOSL1 (FOS like 1, AP-1 transcription factor subunit)
- FST (follistatin)
- FZD7 (frizzled class receptor 7)
- GADD45B (growth arrest and DNA damage inducible beta)
- GALNT6 (polypeptide N-acetylgalactosaminyltransferase 6)
- GREM1 (gremlin 1, DAN family BMP antagonist)
- HBEGF (heparin binding EGF like growth factor)
- HES1 (hes family bHLH transcription factor 1)
- HLA-DQA1 (major histocompatibility complex, class II, DQ alpha 1)
- ID1 (inhibitor of DNA binding 1)
- ID2 (inhibitor of DNA binding 2)
- ID3 (inhibitor of DNA binding 3)
- ID4 (inhibitor of DNA binding 4)
- IER2 (immediate early response 2)
- IER3 (immediate early response 3)
- INA (internexin neuronal intermediate filament protein alpha)
- INHBA (inhibin subunit beta A)
- JAG1 (jagged canonical Notch ligand 1)
- KDM5D (lysine demethylase 5D)
- KLF10 (KLF transcription factor 10)
- KLF4 (KLF transcription factor 4)
- LIF (LIF interleukin 6 family cytokine)
- LMCD1 (LIM and cysteine rich domains 1)
- MAP1B (microtubule associated protein 1B)
- MCM4 (minichromosome maintenance complex component 4)
- MRPL57 (mitochondrial ribosomal protein L57)
- MSLN (mesothelin)
- MTHFD2 (methylenetetrahydrofolate dehydrogenase (NADP+ dependent) 2, methenyltetrahydrofolate cyclohydrolase)
- MYC (MYC proto-oncogene, bHLH transcription factor)
- MYO10 (myosin X)
- NREP (neuronal regeneration related protein)
- PCK2 (phosphoenolpyruvate carboxykinase 2, mitochondrial)
- PDGFA (platelet derived growth factor subunit A)
- PER2 (period circadian regulator 2)
- PHLDA1 (pleckstrin homology like domain family A member 1)
- PHLDA2 (pleckstrin homology like domain family A member 2)
- PHYH (phytanoyl-CoA 2-hydroxylase)
- PLAU (plasminogen activator, urokinase)
- PLAUR (plasminogen activator, urokinase receptor)
- PNP (purine nucleoside phosphorylase)
- POLD4 (DNA polymerase delta 4, accessory subunit)
- POLE2 (DNA polymerase epsilon 2, accessory subunit)
- PRSS2 (serine protease 2)
- PRSS3 (serine protease 3)
- PTX3 (pentraxin 3)
- RBBP8 (RB binding protein 8, endonuclease)
- REG1A (regenerating family member 1 alpha)
- REG1B (regenerating family member 1 beta)
- RFC2 (replication factor C subunit 2)
- RFTN1 (raftlin, lipid raft linker 1)
- RPS4Y1 (ribosomal protein S4 Y-linked 1)
- RRS1 (regulator of ribosome synthesis 1)
- S100A2 (S100 calcium binding protein A2)
- SATB2 (SATB homeobox 2)
- SDC4 (syndecan 4)
- SERPINE1 (serpin family E member 1)
- SERPINE2 (serpin family E member 2)
- SLC20A1 (solute carrier family 20 member 1)
- SLCO1B3 (solute carrier organic anion transporter family member 1B3)
- SNAI2 (snail family transcriptional repressor 2)
- SOBP (sine oculis binding protein homolog)
- SOX9 (SRY-box transcription factor 9)
- SPRY2 (sprouty RTK signaling antagonist 2)
- SRPX (sushi repeat containing protein X-linked)
- STAT1 (signal transducer and activator of transcription 1)
- STK38L (serine/threonine kinase 38 like)
- STX1A (syntaxin 1A)
- SYNJ2 (synaptojanin 2)
- THBD (thrombomodulin)
- THBS1 (thrombospondin 1)
- TIPARP (TCDD inducible poly(ADP-ribose) polymerase)
- TLE1 (TLE family member 1, transcriptional corepressor)
- TLR4 (toll like receptor 4)
- TNFRSF12A (TNF receptor superfamily member 12A)
- UPP1 (uridine phosphorylase 1)
- VSNL1 (visinin like 1)

Set: LJP005 HS578T 24H-geldanamycin-1.11
